Gene set: CPC014 MCF7 6H-gr-108-10.0
Species: Homo sapiens
Database: Enrichr library LINCS L1000 Chem Pert
Set type: genes differentially expressed after treatment with a drug or compound
Resource: https://clue.io/

Up-regulated or higher (40):
FDFT1, RECK, ACSBG1, BTBD2, ZNF451, API5, CDH2, GUF1, HESX1, APIP, TP53BP1, HK1, HSPA13, EPCAM, CHKB, KNG1, BCAT2, NUS1P3, EPS8L1, INTS3, SMNDC1, ALDH3B1, FUBP1, PROS1, NUP133,
USP14, ANAPC5, ITGB6, GABRP, ITGB5, TRIM13, CENPM, ABCE1, EGFR, ADH5, AKT3, CRY2, RAC2, SORBS3, MYO1F

Down-regulated or lower (10):
AASS, ANKRA2, BBS4, BRD4, CCDC7, GRN, H2BC8, KAZALD1, MYL4, TEK
